# BA-92-YC70_10uM

Organism: Homo sapiens
Source: Harmonizome dataset NIBR DRUG-seq U2OS MoA Box Gene Expression Profiles
Set type: drug perturbation
Association: gene-drug perturbation associations by differential expression of gene following drug perturbation
Measurement: gene expression by RNA-seq

Dose=10uM, Temozolomide (Novartis, 5394)

Increased expression (43):
ID3 TIMP1 VGF NNMT PMEPA1 ID1 TCIM MT2A CTSB KRT17 C11orf86 HRNR TGM2 CXCL8 CEBPB INSL4 PDLIM4 CSRP1 KIFC3 ACTG1 MMP9 RNASEH2A PTPRN KRT6B CD59
PDE4B IL11 IGFBP5 IER3 ITGA2 TMSB10 S100A2 FGF8 AVPI1 IL18 DUSP2 COL4A2 SCG5 ADGRG1 GABARAP RACK1 PHC2 PFN1

Decreased expression (35):
TNNT2, TNNI3, BMP4, PDLIM1, CPA4, SNAPC1, AP1M2, PCLO, TMEM45A, MAB21L4, ZXDB, NPPB, CXCL14, ZNF404, MYEOV, CLPTM1L, SMG9, KRT18, GADD45B, SHOC1, WNT11, FDFT1, SYTL3, CAV1, MTUS1,
S100A10, ST6GALNAC5, FSTL1, SH3D19, AXL, TSEN15, CYTH3, SCD, LRRN1, ANKRD2

Link: https://pubchem.ncbi.nlm.nih.gov/compound/5394
